Set: GRPR knockdown 96h HEPG2
Species: Homo sapiens
Database: Enrichr library L1000 Kinase and GPCR Perturbations
Set type: genes differentially expressed after knockdown, knockout, mutation or overexpression of the named gene
Resource: https://clue.io/

Up-regulated or higher (300):
FBL, RPL7A, SPAST, SCTR, SERINC3, TDRD7, HSD3B2, CAMK2B, RPS4X, CALD1, MAGI1, ME2, PART1, PIGO, PPM1A, PCNX2, WWP2, ZNF492, QTMAN, RPL28, SLC22A3, TSGA10, ZKSCAN5, CPPED1, PYGL,
TPGS2, CDC40, PRKAR1A, ITSN2, RPS12, STAG3L1, EEF1A1, PHAF1, FAM66D, RPP40, LOC100130331, STATH, HTR1F, ACOX1, ITSN1, GOLPH3, TTLL5, KCNQ3, ZNF226, RBM26, RPL30, CIAO1, CASP2, KIF21B, PZP,
CXCL2, TSR1, FAS, STOM, MGC2752, ABI2, SNAP91, CARM1, CALM2, QTGAL, ZNF544, WAPL, CCDC181, DZANK1, SP2, RNASEH1, MYH6, SRP19, POLR2A, USP11, CCT6B, CRAT, CBLL1, ABCC2, RPS29,
HDGFL3, AGO4, CORO7, ID2B, ANG, ATP5F1D, CTNNA1, SH3BP2, RPS20, C4BPB, RPL21, RPS23, ORC5, FDXR, HTR5A, RPL32, GALR1, H2AC15, ZNF248, RPS24, MEOX2, EIF5A, ATP6V0A2, DPP6, MBNL2,
EVI5, MCF2, SPI1, ICOS, RAN, SLC5A7, RCAN3, DNPEP, SPG21, FNDC11, RPL24, RPL9, AAK1, TDG, H1-6, NDUFB6, SRM, HDDC2, PHC3, COX5B, GFOD1, ZNF132, CPEB3, HLTF, PTP4A2,
LOC100134713, ZC2HC1C, PUM3, ALDH7A1, PES1, TGFBRAP1, SMAD6, TNP1, ANKS1B, ZNF408, PLCH1, EEA1, IL3, DCAF13, NEMF, WDR41, EIF1B, LDHC, GEMIN7, HOXA6, ADCYAP1R1, ATP6V0E1, MBL1P, H2BC15, PDSS2,
DENND5B, EMC9, ABCC10, P2RX3, KLHL41, AMELY, RPL27, LY9, VPS9D1, SCN5A, TOGARAM1, BLZF1, POLR3G, PADI2, VWA7, RRP15, SMG8, FOXO1, KCMF1, RPS13, MGAT4A, NUP54, ALMS1, RPL23A, GPC1,
UBP1, ASMT, ARHGAP26, RPS7, FRK, RPS19, ZNF280B, RPS10, MAGEL2, CDK5R2, GRIA3, ABCF3, IDE, CKAP5, ASIC3, PRKACG, GTF2A1, CEP43, IBTK, VPS4A, ZNF813, ZNF391, MIEF1, EEF1G, DAPP1,
TRAPPC8, DCTN3, MIPEP, SIGLEC1, REV3L, RPLP1, BIRC5, FECH, NRG2, RPL37, FAM182B, R3HDM1, ZFP69B, TNXB, TPT1, THUMPD1, BNIP2, NTRK3, SMAD2, STIL, TMBIM4, TIMM23, MAFK, PPP2R2B, DENND4A,
NUP205, ZNF7, ANP32E, NACA2, SCN11A, SFI1, PLA2G6, MYT1L, DDI2, OPN3, RCBTB1, SRPK2, PDHA1, RPL15, RPL41, EFCAB6, JADE2, GOLGA5, UBOX5, CNGB3, CHORDC1, POU3F2, SPATA6, GOLGA4, CNNM1,
GMPPA, STIMATE, CD28, ATP6V1G2, CLTC, TRIM31, HOMER1, CCL5, ATP2B3, ATP9B, RPS16, RPL29, H1-4, TUBGCP5, ST8SIA3, SDHAF3, ZNF3, UQCR11, GPR157, NDRG2, CHPF2, DMAC2L, COPG1, RPL35A, CILK1,
WDR74, JAK2, SPAG7, L2HGDH, WDR25, EEF1E1, PMS2P2, ZIC4, DENND5A, FAM131B, KCNA2, UQCR10, MLLT10, KRT38, LBX1, RBFA, RPL13A, ZSCAN12, RPS3A, RPL13, RPS18, BAGE, ZNF334, KIF2A, SMIM14

Down-regulated or lower (300):
CTDSP1, ZNF79, IRF2BP1, MRPL48, DNM2, IBA57, NAA60, ACTA1, PPP1R12B, HSPBAP1, GAB1, PKDREJ, LYPLA2P1, NAA11, LRRC41, C10orf95, FOXL2, BAZ2A, TIMCC, SLC10A2, LINC00652, NOS1, HIC1, PLIN2, PLPP1,
PCDHGA9, ERAP1, PXN, DGKA, SERPINB5, GPR50, RGL2, EVX1, ARL4D, CLTB, CELA2A, IL24, ABCB8, TEP1, RPE, FN1, UBE2D2, RAD52, SOD3, RPS6KB2, IPO8, MED15, SLC49A3, VEGFA, DNMT3L,
HPS1, PRAMEF11, BFSP1, VBP1, NEURL1, MTMR11, AIP, DDOST, HSF1, FBXL18, ATF7, TAPBP, MTG1, HAND2, HYI, AQP6, SHCBP1L, ADAM20, TAC3, KPLCE, YY2, FIRRM, ZMYM6, YIF1B, POLDIP3,
CDC25C, IHH, GSE1, KIAA1654, ADAM19, HLA-DRB6, FLJ20712, TEDAR, ZBTB7A, HNF4G, STYXL1, RBM39, FILIP1L, KCNAB2, RFPL2, SLC13A4, GUCA1B, TUBB3, GMEB2, HNF4A, BCS1L, TTC38, PHLDA1, ADAMTS5, RGCC,
KIF13A, POLR2G, CHST3, DGKQ, POU6F1, WDR55, CEACAM3, PIGL, HIRIP3, GGA2, TBX4, PCK2, SLC7A8, RPLP0, MRC2, ARHGAP24, RENBP, GNA14, CYB5A, NKIRAS2, TPO, ZKSCAN3, USP21, SNAP23, SIRPG,
RNASE1, EIF4EBP2, CENPO, RPS3, S1PR1, NR2F6, CHRNA6, MPL, KRT5, CCDC30, IDS, KRT8, PSMB2, POF1B, CLEC4E, DSC2, PLEKHM1, CORT, IL23A, KRT6A, RECQL5, RASGRP2, TMEM41B, ADCY8, WIZ,
NXF1, GLO1, TGM3, SPAG5, TOLLIP, VEGFD, MVK, MADD, IP6K1, SHH, CRLF2, SLC2A2, FGF3, MMP19, NHLH1, C1orf159, TOP6BL, CD44, EXO1, C14orf132, KREMEN2, GCN1, SLC5A2, CUZD1, MUC8,
GSTM2, PIGQ, MUTYH, RHOBTB1, TMEM59L, CYB5R1, TRIM10, SERPINF1, OR1A1, MELTF, TAGLN, GUCA2A, CEACAM5, P2RX4, KCNMB3, GDAP1, KCNJ10, HAO1, LOC100507284, GDF15, CEACAM4, RFPL3, SRCAP, TCF7L2, IRF3,
FNDC8, NHERF4, NAGLU, TPSG1, DEXI, XRCC2, KAT5, HTR1D, GTF3C2, KCNA10, BMP6, DAO, CASR, SLC12A4, XRCC4, CRABP1, OR5I1, YWHAZ, PDE2A, MPV17, PRLH, GMNN, MAPKAPK5-AS1, KANK3, CD40LG,
BORCS6, SLC39A9, NFS1, UBASH3A, SCARB2, PSMD2, PLCD1, PITX3, PKD1, DOCK9, MCM10, DIS3, ST14, OR7A17, FOXF1, PAWR, PKP3, TONSL, MUC3B, SH3PXD2A, VPS52, NOP2, P2RX5, SEMA4F, BMPR1A,
PTMS, CYP4A22, GDPD2, NVL, TRAF3IP3, KRTAP5-9, ATP12A, ALOXE3, PSG11, RHOD, CBX5, GABRG3, UBE4B, RAX, NCKIPSD, AP2A2, STUM, ATP10B, RXRB, FMO6P, SKA1, ZBTB7C, RORB, PDZD7, LOC79999,
OTUB1, HIVEP3, GRTP1, SLC6A5, MAP3K10, LTB, MGAT4C, GJA8, HDAC5, GSTM4, GPR162, RHBDL1, RBM4B, OXT, TLX2, USP2, ATP2B4, SLC22A6, CACTIN, APP, LOC440792, PIM1, CENPB, GP2, ZBTB7B
